Icotinib
Homo sapiens, Harmonizome dataset DeepCoverMOA Drug Mechanisms of Action

Link: https://pubchem.ncbi.nlm.nih.gov/compound/22024915
Set type: drug perturbation
Association: gene-small molecule associations by differential expression of gene following small molecule perturbation
Measurement: protein expression by mass spectrometry

High expression (99):
MAP3K1, DPY19L2, HNRNPU, RPL32, KICS2, GM2A, CFAP57, BOK, MKNK2, WDR20, SLC16A6, RPL27A, JUNB, TTLL4, DEPTOR, NIPA2, RPL36A, RPL37A, TNFRSF6B, TMEM200A, MRPL34, HAS3, PLAUR, RPL36, TNS4,
OSGIN1, RPS26, GEM, RPL34, SLC6A17, TMEM160, GKAP1, GAS6, FAM110C, C19orf25, CORO2B, RPL36AL, MAT1A, IER2, NOP10, PLAU, AGPAT4, RPS21, DDT, ATP9A, JARID2, DENND2B, NR1H2, SEMA7A, EPOP,
NT5E, SERPINE1, RPLP1, ELOVL1, FAM110A, SAMD8, TRIM7, FBLIM1, CTNND2, REEP3, ADCK5, COL13A1, RPS26P11, FRRS1, RPS23, CPA4, FKBP1A, MYBPC1, NIP7, LAMC2, S100A4, NFKBIA, TMEM177, MLPH, PRAG1,
ACTR1B, MPND, BTBD7, CIB1, ST3GAL1, YPEL5, HSH2D, NDRG1, ZNF317, CERS2, CDC42EP2, CCDC71L, PEX11B, AREL1, PPP2R3A, MEMO1, ALG6, NDUFA6, C11orf68, ZNF584, RPA3, MIEF2, FAM193A, FAM117A

Low expression (100):
ENO1, BID, ERCC6L2, HSD11B2, RGN, METTL26, C12orf60, TNFSF9, ATP13A2, DCTPP1, MED31, NDFIP2, CDC37L1, RPL37, PCLO, PPCDC, COMMD3, COQ9, FTL, CRPPA, FRMPD1, KSR2, KLHL5, TRIM46, TCP11L1,
CD320, TADA2A, CCNDBP1, SAXO6, FAM177A1, TOMM5, H1-2, PTRHD1, ATP5PF, CYB5A, TCTN2, NAXE, UXT, ATP6V0D1, PEX7, TBC1D13, TIMM10B, EVA1C, INPP5J, PEX5, RIMOC1, TMEM41B, BLOC1S1, RHOBTB3, SOX4,
RMND5A, C6orf62, PRMT6, PRRG1, TTC19, H1-3, UBE2N, ARHGAP28, CAV2, ZSCAN29, BAHCC1, COMMD8, H1-5, SIRT3, TP53, MXRA7, ARID5B, HAL, ATG3, PDCD6, ALMS1, GID8, RAD9A, SET, CCDC90B,
HDAC5, NDUFA8, H1-6, DOCK4, ATXN3, ANKRD36C, MYL3, MT-CO2, DIABLO, CLPP, CARD19, MIS12, AASS, HMGCR, UBE2NL, FAM133A, SLC45A4, MED7, RPGR, PLPP6, COMMD9, ADAMTS7, NDUFC2, ICOSLG, PPP1R2
